Set: BRD-K01896723_2-morpholino-N-((5-nitro-1H-benzo[d]imidazol-2-yl)methyl)-9-(thiophen-3-yl)-9H-purin-6-amine_A549_6.0_h_10.0_um
Species: Homo sapiens
Database: Harmonizome dataset LINCS L1000 CMAP Signatures of Differentially Expressed Genes for Small Molecules
Set type: small molecule perturbation
Association: gene-small molecule associations by differential expression of gene following small molecule perturbation
Measurement: gene expression by L1000 assay

Increased expression (141):
- ANOS1 (anosmin 1)
- DPYSL3 (dihydropyrimidinase like 3)
- SLC35A3 (solute carrier family 35 member A3)
- PSPH (phosphoserine phosphatase)
- ADA2 (adenosine deaminase 2)
- CPM (carboxypeptidase M)
- LAMA4 (laminin subunit alpha 4)
- GASK1B (golgi associated kinase 1B)
- RUBCNL (rubicon like autophagy enhancer)
- HGF (hepatocyte growth factor)
- PLA2G12A (phospholipase A2 group XIIA)
- DCN (decorin)
- LPL (lipoprotein lipase)
- IFITM2 (interferon induced transmembrane protein 2)
- AZGP1 (alpha-2-glycoprotein 1, zinc-binding)
- CD14 (CD14 molecule)
- CAV1 (caveolin 1)
- SLC1A1 (solute carrier family 1 member 1)
- SCNN1A (sodium channel epithelial 1 subunit alpha)
- PSMB9 (proteasome 20S subunit beta 9)
- CAVIN1 (caveolae associated protein 1)
- SOD2 (superoxide dismutase 2)
- SRPX (sushi repeat containing protein X-linked)
- ITM2A (integral membrane protein 2A)
- COL1A2 (collagen type I alpha 2 chain)
- SNX10 (sorting nexin 10)
- PRKAR2B (protein kinase cAMP-dependent type II regulatory subunit beta)
- MAPK13 (mitogen-activated protein kinase 13)
- TSPAN13 (tetraspanin 13)
- CALM1 (calmodulin 1)
- MMP9 (matrix metallopeptidase 9)
- C1QB (complement C1q B chain)
- HLA-DQA1 (major histocompatibility complex, class II, DQ alpha 1)
- FLT1 (fms related receptor tyrosine kinase 1)
- HLA-DQB1 (major histocompatibility complex, class II, DQ beta 1)
- CD177 (CD177 molecule)
- LRRC17 (leucine rich repeat containing 17)
- HSD17B6 (hydroxysteroid 17-beta dehydrogenase 6)
- SLC16A1 (solute carrier family 16 member 1)
- THY1 (Thy-1 cell surface antigen)
- NPY1R (neuropeptide Y receptor Y1)
- SCD (stearoyl-CoA desaturase)
- CCR5 (C-C motif chemokine receptor 5)
- ADH1B (alcohol dehydrogenase 1B (class I), beta polypeptide)
- CDH1 (cadherin 1)
- CAV2 (caveolin 2)
- C1QA (complement C1q A chain)
- ADGRF5 (adhesion G protein-coupled receptor F5)
- RPRD1A (regulation of nuclear pre-mRNA domain containing 1A)
- TFPI (tissue factor pathway inhibitor)
- IGFBP2 (insulin like growth factor binding protein 2)
- TTC39A (tetratricopeptide repeat domain 39A)
- G0S2 (G0/G1 switch 2)
- IER3 (immediate early response 3)
- PXDN (peroxidasin)
- RNASE6 (ribonuclease A family member 6)
- CYBB (cytochrome b-245 beta chain)
- ACAA2 (acetyl-CoA acyltransferase 2)
- HPSE (heparanase)
- PDLIM1 (PDZ and LIM domain 1)
- SPINT1 (serine peptidase inhibitor, Kunitz type 1)
- SFTPB (surfactant protein B)
- EIF5A (eukaryotic translation initiation factor 5A)
- MT1M (metallothionein 1M)
- MAGT1 (magnesium transporter 1)
- GPR37 (G protein-coupled receptor 37)
- ORM1 (orosomucoid 1)
- NEFH (neurofilament heavy chain)
- COL10A1 (collagen type X alpha 1 chain)
- CFB (complement factor B)
- CXCL10 (C-X-C motif chemokine ligand 10)
- AK4 (adenylate kinase 4)
- TDO2 (tryptophan 2,3-dioxygenase)
- CLDN3 (claudin 3)
- RARRES2 (retinoic acid receptor responder 2)
- LRRC15 (leucine rich repeat containing 15)
- COL3A1 (collagen type III alpha 1 chain)
- FILIP1L (filamin A interacting protein 1 like)
- PTGS1 (prostaglandin-endoperoxide synthase 1)
- APOC1 (apolipoprotein C1)
- GSN (gelsolin)
- NID1 (nidogen 1)
- C3 (complement C3)
- CD38 (CD38 molecule)
- CD53 (CD53 molecule)
- TMEM158 (transmembrane protein 158)
- IGFBP5 (insulin like growth factor binding protein 5)
- GLUL (glutamate-ammonia ligase)
- TBC1D9 (TBC1 domain family member 9)
- AIF1 (allograft inflammatory factor 1)
- HAMP (hepcidin antimicrobial peptide)
- CHI3L1 (chitinase 3 like 1)
- SCG2 (secretogranin II)
- CPB1 (carboxypeptidase B1)
- NMU (neuromedin U)
- CD93 (CD93 molecule)
- VSIG4 (V-set and immunoglobulin domain containing 4)
- CTSB (cathepsin B)
- LAPTM5 (lysosomal protein transmembrane 5)
- CRABP2 (cellular retinoic acid binding protein 2)
- COLEC12 (collectin subfamily member 12)
- TMEM176A (transmembrane protein 176A)
- AQP9 (aquaporin 9)
- C3AR1 (complement C3a receptor 1)
- CCL20 (C-C motif chemokine ligand 20)
- 1060P11.3
- AEBP1 (AE binding protein 1)
- SLC27A6 (solute carrier family 27 member 6)
- NID2 (nidogen 2)
- FCGR1BP (Fc gamma receptor Ib, pseudogene)
- SERPINA1 (serpin family A member 1)
- EXPH5 (exophilin 5)
- FPR1 (formyl peptide receptor 1)
- A2M (alpha-2-macroglobulin)
- TGFB3 (transforming growth factor beta 3)
- VNN1 (vanin 1)
- PPFIBP1 (PPFIB scaffold protein 1)
- ALOX5 (arachidonate 5-lipoxygenase)
- APOOL (apolipoprotein O like)
- NELL2 (neural EGFL like 2)
- CD163 (CD163 molecule)
- ELOVL5 (ELOVL fatty acid elongase 5)
- IFITM3 (interferon induced transmembrane protein 3)
- DHCR24 (24-dehydrocholesterol reductase)
- ALOX5AP (arachidonate 5-lipoxygenase activating protein)
- TMEM176B (transmembrane protein 176B)
- EMP1 (epithelial membrane protein 1)
- H2BC5 (H2B clustered histone 5)
- RAPGEF5 (Rap guanine nucleotide exchange factor 5)
- CLEC2B (C-type lectin domain family 2 member B)
- CD9 (CD9 molecule)
- IFITM1 (interferon induced transmembrane protein 1)
- F13A1 (coagulation factor XIII A chain)
- LTB (lymphotoxin beta)
- TMSB15A (thymosin beta 15A)
- APLP2 (amyloid beta precursor like protein 2)
- MAOB (monoamine oxidase B)
- MT1E (metallothionein 1E)
- VTCN1 (V-set domain containing T cell activation inhibitor 1)
- DENND2D (DENN domain containing 2D)
- SULF1 (sulfatase 1)

Decreased expression (163):
ABCF3, ABL1, ADO, AKR1C3, ALDH3A1, ARID4B, ARL4A, AURKA, BAG3, BAG5, BAMBI, BASP1, BLCAP, BRPF1, CBR3, CCNA2, CCNE1, CCNF, CDC25A, CDC25B, CDC42EP4, CDCA4, CDKN1B, CEBPA, CHERP,
CLP1, CNOT4, COIL, DCLRE1C, DDX10, DDX28, DDX39A, DEFB1, DKK1, DNAJB1, DUSP22, DUSP4, DUSP5, DYRK1A, DYRK2, EED, EEIG1, ENC1, F5, FASTKD5, FBL, FOSL1, FOXJ3, FOXO3, FRAT2,
GABRP, GRWD1, GSDME, H3-3B, HMOX1, HNRNPA1, HSPA8, IER2, IGFBP4, IMP3, INAVA, JADE1, JADE2, JMJD1C, JMJD6, JUND, KANSL2, KAT6A, KEAP1, KLF4, KRT14, KRT17, KRT7, KYNU, LRP8,
MAP2K3, MAP3K4, MAPK6, MAPKAPK5, MARCKS, MID1, MIEF1, MPHOSPH10, MTF2, NCALD, NEDD9, NET1, NFE2L2, NGDN, NOP16, NPAS2, NR3C1, NRIP1, NUP62, NUP85, NXT1, PATZ1, PCGF1, PDGFA, PDS5B,
PDXK, PIK3R1, PLAGL2, PLK1, PPFIBP2, PSCA, RAD9A, RBM14, RBM38, RBM39, RBMS1, RGS2, RPP38, RRS1, RUNX3, RYBP, S100P, SACS, SCAF8, SERPINB2, SERTAD2, SETD5, SFRP1, SHQ1, SIK1,
SLC19A2, SLC30A1, SLC61A1, SMAD3, SMAD7, SNX11, SPATA2, SPRR1A, SPRR3, SRGN, SUV39H1, TACC2, TBP, TGIF1, TIMM22, TIMM9, TIPARP, TLE1, TMEM11, TNFAIP2, TOB1, TRIM32, TSC22D2, TSKU, TXLNA,
UPK1B, USP1, UTP3, VCAN, VGLL4, VPS37B, WEE1, WIPF2, ZBTB1, ZCCHC8, ZDHHC6, ZFP36L2, ZNF443
